Set: BB-87-SF89_1uM
Species: Homo sapiens
Database: Harmonizome dataset NIBR DRUG-seq U2OS MoA Box Gene Expression Profiles
Description: Dose=1uM, Sepantronium, BIRC5 gene inhibitor targeting BIRC5 (Novartis, 10126189)
Link: https://pubchem.ncbi.nlm.nih.gov/compound/10126189
Set type: drug perturbation
Association: gene-drug perturbation associations by differential expression of gene following drug perturbation
Measurement: gene expression by RNA-seq

Increased expression (1309):
TMSB10, RPS13, RPL19, RPL37, ID3, RPL4, MT1E, RPL38, VIM, RPL9, RPL12, RPL26, RACK1, EIF1, RPL7, TMBIM6, AVPI1, EEF1D, RPS4X, RPS3A, RPS2, TIMP1, RPS24, RPS8, RPS6,
TPT1, ACTG1, SERTAD1, RSL24D1, RPL23, EEF1B2, DHRS9, RPL22, COX6A1, RPS27A, UBA52, RPL31, RPLP2, RPL7A, EEF1A1, RPL5, LDHB, RPL27, PFDN5, SERF2, RPS23, NFKBIA, SLC25A5, OCIAD2, NBEAL1,
RPS20, OSER1, FBL, BTN3A3, TMA7, RPL3, GSTP1, CCT4, MT2A, RPLP1, EIF4A3, SLC2A1, RPL35, POTEF, ATF4, RPL15, RPS12, PSMB4, PPIB, NME1, B2M, ARC, MYL12B, CITED2, RPSA,
CCT5, PHLDA2, S100A10, PSMB3, FAU, PSMB1, RPL35A, ZNF207, CLIC1, RPL36, COX4I1, RPL32, PFDN2, RPS21, EIF3K, PRDX5, EIF3L, CD63, ANXA2, MDH2, HNRNPF, HSP90AB1, RPS7, DDIT4, PLK3,
RPL27A, XAGE1A, SLC3A2, AHCY, UBB, RPS10, RPS11, UPP1, JUN, YWHAB, RPL13A, NME1-NME2, S100A2, RPL10A, CD44, PABPC1, SAP18, RPL29, GADD45A, FTH1, PFN1, RPS16, PSMB7, RPL6, MYL12A,
PTRH2, SLC25A3, FTL, PTP4A1, NDUFA6, PSMA2, HSPA6, UBALD2, TAGLN2, LDHA, COX6B1, NACA, NPM1, IL1A, PCNA, UBC, RPS9, TM4SF1, RNF114, DDX5, ATP6V0B, COX5A, RPL8, FOSB, ATP5F1B,
RAB11A, RPL30, SNX5, RPS17, BAG1, SLC2A3, CXCL8, RNASEH2A, RPS29, NQO1, EIF3D, NUDT21, SRSF3, PPA1, DNAJA1, SNRPD3, TUBB2A, BUB3, HMGA1, GGT1, ATP5MC3, RNASE1, PPP3CA, RPS18, PSMA7,
EIF3H, YBX1, MAFF, CREB5, BRD2, C5orf46, ATP5MC2, NDUFS5, RPL39, UQCRH, NR4A2, DNAJB1, MT1X, SLIRP, SOD1, SSR4, PUF60, TNFAIP3, CSNK2B, PDCD5, TOMM20, HSBP1, CEP76, DCDC2C, RPL14,
PTTG1, PPY, DUSP2, LSM3, PLAUR, MFSD2B, MAP1LC3B2, CENPN, RPL22L1, RANBP1, RPL23A, RPL41, LAMTOR5, SNU13, PPIF, RPS15, ATP5F1C, JMJD6, ID1, GAPDH, RAN, CD59, RPL34, CUTA, MYC,
ATP5MF, KPNA2, EMP3, PPIH, TPM2, GNAS, AIMP2, RPS15A, MIMS1, EIF3M, AEN, RPL36A-HNRNPH2, UBE2D3, GADD45B, POLR1D, NOP53, TYMS, CCND2, UXT, TNFRSF12A, RPL11, CDV3, SSR3, UBL5, ZNF622,
ITM2C, PPP1R15A, COX7C, CCT2, RAB5IF, PSMA1, PEBP1, DUSP12, RGS2, CSRNP1, ARF4, BAG3, COX6C, LOC102724023, MRPS15, CXCL3, ABL2, NOP10, SNRPF, COXFA4, SELENOW, ANXA1, CNBP, NDUFB4, GMNN,
RHOA, NOP16, HOXD1, PTGES3, SOD2, NSA2, GLRX, SUB1, IMP4, PEA15, EZR, SLC38A1, TMED3, NASP, RNF181, HLA-A, PSMA3, ADM, COX7A2L, POLR2C, PNO1, CTSC, RBM4, BHLHE40, ZNF90,
KRT18, PAGE2B, HNRNPA1, FRMD6, ANKRD37, VMA21, CCT3, RPL18A, FOS, HINT1, MRPL33, RNASE7, UFD1, ATP5PO, FAM162A, TKT, PTGS2, VDAC2, MYLIP, NPPC, GSTO1, PTBP1, FOSL1, YBX3, PSMB2,
SERPINA1, MRPL21, TRMT112, GPN1, CBX4, BTG3, KLHL11, VASP, HMOX1, NDUFB9, PSMD7, SH3BGRL3, FN1, SRI, CACYBP, RGS3, SNAI1, RPL36AL, NACA2, NDRG1, ZFAND2A, ATP5F1E, NDUFAB1, APEX1, PTPRK,
ZFP36, ELOC, PELO, HNRNPDL, SLC25A33, CREBRF, PTX3, CCT6A, TUBA1A, PA2G4, CD164, ATP5IF1, CA2, DAND5, HNRNPC, RPL17-C18orf32, HLA-B, POLR2G, SLC25A21, PRDX4, ATP5PD, MAD2L1BP, ING1, PCMT1, PGRMC1,
PSMC4, NANS, ID2, NOL7, IRF1, NDUFAF2, TMEM256, SUPT4H1, RBM39, KLHL15, SSR2, GBP1, MFAP5, GHITM, HSPE1, SRP72, HSPA1A, TMEM14C, PCBP2, MRPL35, PSMA5, SEC61G, TXNDC17, SSBP1, SIKE1,
ATP5PB, PABPC4, ELOB, NRBP1, KCNH8, EIF3F, MYO5B, DSEL, DERL1, TXNL1, HEY1, BUD31, NFKBIE, HOOK2, NPM3, ZFAND5, MRPL32, ATRAID, SNRPB2, RPL28, MRPL47, FERMT2, MEX3B, NDUFB6, TRIB1,
RWDD1, DDOST, DNAJB9, CISD1, UBALD1, NOB1, TOMM5, EIF4B, UBE2N, DYNLL2, ATG101, NDUFA12, SEC61B, NEURL3, PTHLH, CDC42, ID4, RPL21, MAP3K8, PPIA, NEDD9, COPS3, DSTN, EGFL7, PLIN2,
AUP1, PSME2, STX3, MTCH2, SNRPD2, EIF5A2, PIM3, ZFP36L1, SKP1, LGALS3, DDX56, PSMD14, FKBP3, SF3B6, RPA3, PSMG2, RPL10L, ALDH9A1, UQCRQ, TXNL4B, BZW2, BTG1, STARD4, SDHB, RPS26,
MMP9, GLIPR1, RPF1, TMCO1, KPNA4, EMC3, NAP1L1, MRPL13, DYNC1LI1, COX7B, RTRAF, GNG12, GTF2A2, NUDT4, UFM1, RPS25, CCL3, RHOB, CA8, HLA-C, DDX10, BLVRA, SQLE, TP53RK, GGH,
RSRP1, PMAIP1, NIFK, SRSF2, B4GALT3, NR4A1, ARMCX1, TENT5C, UNCX, LEPROTL1, CEBPB, S100A9, ATF3, BNIP3, LDLR, PAGE2, CLIC4, RRAD, IER3, LSM5, PRMT1, MRPS30, MSX1, CDK7, WDR47,
DCAF13, MCTS1, SLC30A1, ERO1A, KDELR2, ZCRB1, TUBB2B, TUBA1C, CHIC2, CKS2, SDHD, SAV1, RORA, SIX2, CENPW, SPARC, FGF1, RGS16, PPT1, MCFD2, SGK1, YARS2, CNIH1, MRPL15, PDHA1,
ATIC, TMEM11, UBE2T, PLK2, EBNA1BP2, UQCRB, MDH1, RPL26L1, CERS2, MSANTD3, C11orf96, TIPARP, PDHB, ARID5A, TINAGL1, RYBP, PSMC2, N4BP3, VSTM1, UTP4, CCNB1, GET3, GRPEL2, SAR1A, FOXD1,
PLEKHO2, POMP, SERPINE1, SUCLG1, DUSP14, RSRC2, RND1, COPRS, MANBAL, IER5, FAM241B, KRT17, CCL26, STK17A, NFIL3, TPI1, DBI, HMGB2, RND3, DGKI, MMP3, EMD, ARID5B, TAF1D, GRPEL1,
TAF10, SZRD1, ZNF10, HSPA8, EIF3E, CNIH4, ERP29, PPP1R2B, ZNF296, EIF4A2, NOP58, WDR43, ZNF547, ASNS, TFG, IER2, NDUFS3, DIPK2A, CSRP1, CIAO2B, MSX2, ITPRIP, CREG1, SUGT1, CLEC1B,
ATP6V1G1, MRPS2, TCP1, PLP2, GABARAPL1, TECR, PAICS, EMC8, SERP1, PSMD2, SLAMF9, ERO1B, DEDD2, VGLL3, BMP2, ZNF593, CDC45, CEBPG, KLHL24, ATG3, MT1G, MAP1LC3B, PBDC1, RPS27, TMEM123,
PQBP1, ZBTB21, TXN2, DPM2, EPC1, HRNR, TPM4, MAZ, AFMID, CDKN3, NUP93, RPN2, S100A6, VEGFA, COLEC11, CAMLG, CWC15, ATG12, GPX4, EIF3J, HLA-E, MAGI3, TRA2B, RBX1, MRPL3,
NDUFB8, HMGCS1, MTHFD2, ERCC1, CBLL1, EIF1AD, S100A13, MXRA8, ARID4B, KDELR1, HIGD2A, MAD2L1, DHX9, IL6, EMP1, PTS, DNAJA2, BEST1, HSP90AA1, SUCO, PDZD11, PLEK2, UBIAD1, GADD45GIP1, RAI1,
ATP6V1B2, SLC25A39, BCAS2, BID, COA6, CCDC86, BZW1, ZNF267, KLF10, CAMK2N1, SLC2A4RG, SAE1, CD55, NEDD4L, RELT, GABARAPL2, LRATD2, COTL1, ISG15, FBXO32, SNRPG, EXOSC1, ANXA5, CTR9, SPANXB1,
BYSL, PSMG1, ANKRD1, ATP5PF, UBE2A, UQCRFS1, NAMPT, TAGLN, CERS6, BRIX1, NCS1, MRPS16, OLA1, EMG1, HSPA9, PSME1, MRPL1, ERRFI1, ZNF410, FOXC1, SLC2A14, PAPOLA, EIF5, PDIA3, ALKBH5,
ABHD14B, NDUFS4, DMAC1, ADIPOR2, SP8, PPP1R2, AATF, CTDNEP1, MMADHC, REV3L, MAP2K3, UBE2E1, STX11, ETS1, RNF126, SPCS3, COPS5, MRPL37, VAPA, UCHL3, CCNI, KLF2, ELF3, MSMO1, MAIP1,
PSMD6, GAA, PRMT5, IER5L, GTF2B, PPP1R3B, ATP1A4, EMC4, PSMC6, KLF5, EXT1, TMED5, SPCS1, SRFBP1, PRKAR2B, ITGA4, FGF5, GNL3, ESD, BANF1, HBEGF, SYNJ2BP-COX16, METTL5, CYSTM1, ZNF703,
SOAT1, DAGLB, CCT8, ADIPOR1, AK2, ACTG2, A2M, PPP1R42, RAET1L, PLEKHB2, SLC35F2, EIF2B2, RNF11, AKR1A1, SMAGP, NTF3, SOCS3, RTN4, MOB1A, TUBA1B, ATP6V1D, PPP1R14B, DUSP10, HSPA1B, HSPD1,
PHB2, PDPK1, MRPS35, HSP90B1, RHOC, CNBD2, IL11, SYPL1, GTF2F2, FARSA, RPP21, SLC25A25, MYO18A, BAMBI, LRRC75A, VTA1, CBX3, GNL2, TXNRD2, NOSIP, ANKRD10, NAA50, DUSP7, NOAZFP, RAB10,
NXF1, CORO7-PAM16, HUS1, RGCC, CFAP20, KHDRBS3, SNRPC, CPSF6, RAB5A, DPH3, RIOK2, AIMP1, TMEM59, FLCN, TMEM258, CD83, RPS5, TYRO3, ADRB2, ABHD5, TOX4, MPC2, TMED7, ARF1, C6orf15,
BNIP1, FBXO22, GART, PRXL2C, LITAF, CT45A10, TRAF4, SEC11C, BOLA3, MSN, CCNE1, ATP6V0E1, NPC2, CDC42EP1, MFF, APH1A, GPR3, CCNL1, FBXO17, CALM1, S100A11, LTA4H, TOB1, PNRC1, LOC102724428,
NUDT5, FUBP1, RPF2, ZNF669, INF2, TMEM161B, TERF1, TMEM38B, SLC9B2, MXD1, CCNH, PIN4, DUSP5, PLAA, SAAL1, HSPA5, NME2, SELENOK, CCL3L1, ALG3, ZPR1, TMEM167B, PITHD1, ILF2, URM1,
SPRY2, GDF9, MRPS22, FURIN, ITPK1, HSPB8, FLII, VPS29, MICA, ZNF574, KITLG, SERTAD2, ENSA, EFNA1, DAZAP2, CHMP2B, CDH2, NDUFB1, RSBN1, HECA, IP6K2, PPP2CB, LY6K, LPXN, IL32,
TMED10, CFHR1, NHSL2, CD274, LAPTM4A, MAGOHB, EXOSC9, GPR137B, IMPDH2, YY1AP1, ETFA, TM2D3, WBP11, MLF1, FABP5, SRP14, IL1RAP, CSGALNACT2, UAP1, LTBR, UBE2D1, NGDN, NOCT, ZNHIT3, DNAJB11,
CDC42EP3, CKS1B, RAB33B, DPM1, COL6A1, PPP1CC, MED26, BEX2, UROD, IRAK2, BUD23, FXR2, ERC2, B4GALT2, ARL5B, AURKAIP1, DUT, USP36, ARRDC3, NDUFV2, RBM11, BBC3, SH3RF1, RAB30, TCEAL9,
C19orf53, OLIG2, MRPL18, MOGAT1, TPM3, GTF2F1, DDTL, TATDN1, NPPB, MED8, SIAH2, PEX3, GNG11, TUBA4A, POLR1E, PER1, SELENOS, PROCR, ITGA3, DDA1, CCDC59, PCID2, BFAR, ADRM1, TEAD4,
RBMX, ETV5, CMC1, DR1, CLINT1, SNX3, MT1H, HCFC1R1, RUVBL2, KIAA1191, AHSA1, GCH1, KHDC4, RTKN2, ZNF569, SLC19A2, LRRC37B, ACTC1, IFITM2, NEK1, ZNRD2, ADAMTS16, THOC7, NGF, BCL11B,
CHORDC1, PRELID3B, AK1, SIGMAR1, ANXA10, PRPF38B, STX8, SF3A3, XRCC5, SH3GL1, GRSF1, OSTC, NRIP3, SEC11A, COPS4, SOAT2, LAMTOR3, RPIA, CCNT2, C1QBP, HIKESHI, TOMM7, COBLL1, RAPH1, SESN2,
SIAH1, GNA13, HOXB9, PTP4A2, ENY2, RBM7, NRG1, ZNF57, GPRC5C, NSMCE2, MFSD2A, IPO7, SIX1, PITRM1, EPHA2, RBM14-RBM4, CPEB4, PELI2, TBX3, JAG1, SEMA7A, HSPA2, ACTN1, GOLT1A, NKX2-5,
SLC16A1, TMEM33, TRAM1, NIP7, TMEM14A, PPP2CA, ZMYM5, MRPL40, ETV4, FRG1, RPAIN, DCTN5, PDCL3, WDR45B, PFKP, SMOX, ATG14, DPY30, CYB5R3, ELL2, SRSF7, CFH, RAD18, SRPX, BAZ1A,
WSB1, NSFL1C, INSIG1, ARPC3, CCNB1IP1, PAWR, MGST2, SDCBP, SPAG9, HDIP1, UQCRHL, BCL6, CTSD, TIMM17A, SBSN, KLF11, ARPC4-TTLL3, TMEM230, UTP23, RPAP3, RALA, HEBP2, KCNN4, PATL1, RNF19B,
CSF2, SBDS, RPP40, ERH, DCK, RPS27L, UBE2V1, PAK1IP1, GRHPR, RNF4, CCN2, LGMN, MRPL51, JMJD1C, DDIT3, PRNP, RAB35, THAP1, GDNF, CMSS1, ALYREF, SPANXA2, FEM1C, DCTN6, ZFR,
GLRX3, KCMF1, PSMB6, AREG, PGK1, EIF2B4, NUS1, NUP85, PPCS, BAG4, FUNDC2, WDR54, VBP1, IFITM3, NFU1, CT45A5, SYF2, BCAR3, NDUFB11, PLGRKT, PCDHB16, BOD1, EXOSC5, PYURF, INTS12,
PET100, GNPNAT1, XAGE5, GDI2, SIRT1, ETNK1, LSM2, BCL2L11, PRPS1L1, SRSF10, EXOSC8, CCZ1B, AGO2, PSMD4, ADAP1, NFE2L2, SNAPC1, KDM4C, SMIM15, ARL4A, DGUOK, TIPRL, VAT1, SURF4, PAIP2,
LRCH2, DESI2, PPM1D, APOLD1, SELENOT, DRAP1, U2AF1, MRPS6, NR1D1, RNF113A, AQP3, NUDT11, CCN3, CCNG1, AKT1S1, RCL1, DNAJC17, PFDN4, NSMCE4A, CD276, NDUFA1, GDF15, ECD, DUSP3, FAM53C,
ORMDL2, PPP1R3C, SMNDC1, TSR1, COMMD10, ECHDC1, PRKAR1A, DYNLL1, PLOD2, ZYX, COMMD1, SINHCAF, MED21, TMEM242, SMIM26, SDC2, ATP5MG, KISS1, SNAI2, TMED2, FLNB, UBAP1, MRPL17, COQ10B, RHOV,
RUMY1, PFKFB3, PSMD11, HYPK, RHEBL1, SF3B1, SPTY2D1, NFAT5, PRIM2, CHMP5, SFRP1, TLE3, POLE3, MRPL39, RBM45, PCCA, RAMACL, SAP30, APEH, CDKN2AIP, GSR, SLC1A5, RMP24, EHD1, PCNP,
LRATD1, ATG10, TRMT10C, PIP4P2, TMEM14B, MPHOSPH10, SGMS1, PCGF1, CDPF1

Decreased expression (1320):
MICALL1 COL16A1 CENPM PDZD2 P3H1 MAP7D1 ARHGEF40 PDCD7 NDUFAF8 TNRC18 TLN1 COL1A1 INTS1 NF2 EHBP1L1 SACK1H SAFB TACC3 BRAT1 PEF1 TBCD MAGED1 FDXR MVP PDXK
GSDMD NCAPD2 CENPF DTYMK BMP4 LAGE3 CBX2 FADD EDN2 PPP1R26 DPEP3 USP22 ST3GAL2 OXLD1 INTS5 TRAPPC1 MKI67 TRMU YDJC LAMTOR4 GPC1 DGCR8 VPS72 SPSB2 ARF5
LAMA5 ZCCHC24 LRRC14 BCAR1 FASN CCDC102A TMSB4X TMEM177 PIF1 IRS1 FRMD8 MSRB1 XPO1 SYNPO MAPK12 UBE2C DOK1 MAGEF1 ZSCAN29 HDGFL2 HNRNPD EXOC3 DYSF MAGED4B ABCF3
AHNAK2 USP5 METRNL HSPB1 CCS CCDC9B WBP1L ALDH16A1 HDLBP TRIM56 SREBF1 NR2F6 FES C1orf198 SLC66A2 MOGS RAD9A GAS2L1 RGS12 SLC6A4 CYBC1 GSN MXD3 LZTS2 POLE
ORAI2 RNF187 SDF2L1 LOXL4 P3H4 MIEN1 PAF1 CAPNS1 AP5B1 MAP1S IRGQ E4F1 NDN RAB34 SCRIB CUEDC1 PRPF8 UBOX5 COX8A UNC45A FAM50A ACOD1 FAAP20 MRPL30 WNT6
RNF34 SLC12A7 SELENOO PLXNB2 JPH3 ATOX1 CAMK1 HOMER3 CCHCR1 SSNA1 PPP1CA TEDC2 TMEM132A CCM2 RTL8C BLOC1S1 SUV39H1 CYREN IMPDH1 CCNL2 C19orf81 GLI2 CNPY4 EXOSC6 AAK1
MCM3 SOX12 FTSJ3 RAPGEF1 NEDD8 RBM10 SLC33A2 GID8 BIRC5 MED24 FJX1 NT5DC2 MED6 SLC25A1 CSTF2T TRO DNMT1 MFAP2 DYNLRB1 TFDP1 EMILIN2 MEA1 PIGW CHMP7 PLCD1
ANAPC11 FAM193B TIPE1 JPT2 COMMD4 TRIP6 SGSM3 METRN SPG7 JPT1 SYNGR1 PINK1 PITPNM1 ADAR KCTD2 LRPAP1 LARP6 NAT14 SERPINB6 MRPL41 FANCA THAP7 DNAJB2 SEMA3B MAGED2
GIGYF1 KLC1 JTB AP1M2 RIPK1 LRP10 RABAC1 FIS1 NAP1L4 CHD4 CCDC167 PPIE PRAG1 VPS28 APLP1 AFG3L2 PRKD2 RANGAP1 ABHD15 ARVCF MRPS7 KANK2 TRRAP TNIP2 UQCR11
RECQL4 WRAP73 RAB8A ROGDI GAMT DDX54 NONO SUN2 TYK2 SIX5 ERBB2 DNPH1 PWWP3A CDAN1 FLYWCH1 TRIM47 SMARCA4 ZNF404 SNRNP25 CLU A1BG HACL2 RHBDD3 FOXS1 REPIN1
MMP24 DNAJC5 ARL2 TTF2 SSC4D AURKB ASPHD2 AP2S1 CCDC24 MTG1 TRIOBP MED12 RIPOR1 EPHB6 GPRIN1 TACO1 RAB24 CAVIN1 ESPL1 MCM6 SPATA33 TEDC1 GRIPAP1 UBE2Z EP400
SMAD3 UACA RNF26 PACSIN3 MDK UCP2 KRT75 GAS6 SF3B3 LMBR1 WDR82 TSEN54 TLNRD1 EZHIP ING4 ASL RNASE12 TIMM22 RASSF7 FAM168B GRN POLRMT SRMS MFAP1 TIMMDC1
CANT1 RBM5 SMAD6 SIPA1 RMND5B ASF1B EEF1A2 SDR39U1 COA3 MARCKSL1 NDUFB7 CDIP1 RNPEP KIF7 FAM20C FAAP24 LRRC47 PNPLA6 THOP1 UQCC3 CHMP1A CACFD1 BRICD5 INKA2 DGCR6L
TMEM238 ZNHIT1 SMARCB1 HSPBP1 HIF1AN MCRS1 GTPBP3 PSRC1 NXN TMEM9 LUZP1 SAC3D1 ZNF395 PLCXD1 WNT11 DYNC1H1 PGRMC2 ZNF544 FAM174C MIEF2 STARD10 ALKBH4 GNA12 ZBTB45 POLR3H
NADK2 SPPL2A NUP62 TMEM205 B3GAT3 OPLAH GTF3C1 PRCC CKAP5 MYH9 CHRAC1 PDLIM1 EVL ATG4B PRMT2IP PAXX SCX ANKRD11 IGF1R HSD17B4 PPP1R16A POLR2J SUGP2 GNB1L SDHAF2
PRPF31 CD2BP2 SIVA1 B4GALT5 RAB11FIP4 MRGBP UBN1 RAP2B ANAPC7 IKBKG SKI PCNT PELP1 UBTF CCDC85C MICOS10 AP1B1 PJA1 TMEM250 SPACA6 WDR18 TEF TAF15 ZFYVE26 MEPCE
MRM2 MAPKAPK2 NPLOC4 RECQL5 TRIP10 HAUS8 TANC2 ZNF747 HMX2 PLXNB1 ADD1 NLRX1 BMS1 TUSC2 LSM10 LPCAT1 GNA11 PMF1-BGLAP BRD3 JUND SPTAN1 MSTO1 TPGS1 PMM1 ZNF579
HAGHL RING1 CD81 GSTM4 MED25 LMNB2 SALL2 PIDD1 THOC6 PAFAH1B2 KDM1A HSDL1 FHOD1 PTOV1 DEXI PIKFYVE C22orf39 TIGD5 IFT22 NDUFB10 CENPA PARP2 PCYT2 NUDT16L1 STX16
PAQR4 PACSIN2 DHX38 AP2A1 FBXO2 VAC14 CHAMP1 SNRPN UROS ANKRD52 POLR1A RRP1B IFNAR1 CXXC5 CCDC71 URGCP PPM1F SPEG MVB12A CLIP3 PHLDB1 NOL12 SLC26A6 USP24 HERC2
YWHAH EGFL8 INAFM1 ARHGEF39 DTX3 UBA1 CCND1 OTUD3 STAB1 CDIPT ZNF749 LCMT1 NCAPH2 HRCT1 ANXA6 FXYD6-FXYD2 MESD B3GALT6 TMEM200C CISD3 ERI3 DBNL MIB2 CDCA4 PKN3
STUB1 SLC38A10 TMEM160 IMPA2 GGA3 TWF2 SNRNP200 ZNF668 ARHGEF1 CLPTM1L HUWE1 AURKA RNF213 ITGAE TSR3 MAPKAP1 HYLS1 MRPS11 SLC22A17 ZDHHC12 MYO9B STK11 MVD CCAR2 ASXL1
FOXO6 PPDPF MIGA2 OBSL1 LOXL1 CDK4 KPNB1 TTC23 SSH3 SRRD VPS39 TMEM37 POMT1 PLCB3 ESYT1 TUSC1 ZBED8L SPECC1L RAB15 ALG1 RNF216 MAF1 SMIM12 PHF23 POLD1
FOXP1 NT5C3B ZCCHC17 PPP6R2 IQCE NCKIPSD FADS2 GET4 ECI1 UBXN2A DCUN1D2 VPS18 CHST12 TMEM271 ATXN7L3B PLEKHG2 PHPT1 TRMT2A CPA4 NAGK DPP3 FBXL15 ZNF500 TAF7 DEAF1
KEAP1 CDC25B MGME1 CKAP4 ZNF609 EIF4EBP2 CXCL14 ZKSCAN1 ADGRB2 NAPRT POLD4 PAFAH1B3 FANCC PIAS4 KLHL36 TOP3B LPCAT3 CBX6 KIF18B TAFA5 WFS1 NDUFS2 SACK1D CYTH3 ZDHHC24
FKBP1B PUS1 LIN37 TMEM186 ZNF133 MTLN NBEAL2 AP2M1 BABAM1 CRK PPP1R9B ADNP LRRN1 ATN1 TTPAL RUFY1 AGTRAP PKM TANK GPAT4 UBAP2L MELK SMG9 LSM14B CCT7
TTI1 SHISA5 ITGA7 SLC35E2B CEP89 RETREG2 ITPA ZMPSTE24 DDX23 TP53I11 WWC1 PTGES2 CSNK1D RBM23 NDUFS7 HR KNSTRN MXD4 NECTIN2 MICU1 SUPT16H MAB21L4 HRAS NAGLU RNASE3
THAP11 ZBED1 RASA4B DHRS4 SLC39A13 PURB RRP7A EXTL3 TRIM28 PCBD1 PCSK1N CASKIN2 CERCAM FLAD1 RTL10 FAM171A1 TAOK2 TNRC6B ARHGEF10L B4GAT1 TECPR1 OGDH USP9X SAFB2 TELO2
ZFHX3 TMEM203 PLEKHG3 IDH2 INTS4 LAPTM4B NAA40 SAMD11 LEMD2 LTBP4 ARHGEF11 DAG1 MMACHC TUBG1 PARD6G TRAPPC9 MRFAP1L1 TNNI3 PMPCA PCSK7 PHRF1 NUP188 DENND10 PNMA1 DGCR2
ANAPC15 YIF1B FLOT1 DCAF8 RCC1L DOCK6 PRR5L UNC13B LDLRAP1 MOCS3 INTS11 CC2D1B MPRIP LMNA C6orf89 VANGL1 RMI2 CCDC137 FLNA NCOA1 JMJD7-PLA2G4B MBOAT7 CLDN15 MYL6 SUOX
PRKAR2A CRIP2 EIF4E2 ENHO CNPY3 RRP36 KNOP1 ZNF580 MOV10 ZSCAN2 IQCC BET1L MRPS18B NFIB CTXN1 NIT1 WASHC1 P3H3 MUL1 HPS4 TBC1D14 NUBP2 SUMO2 FAM120B NOTCH3
TTYH3 CHMP4B TUBB4B RPUSD2 POLR2I NDUFA8 TRPC4AP MYRF BIRC7 SIRT7 PRMT6 TCEA2 FBXL18 FAM114A1 MOB2 NELFE SURF6 SPIRE2 RPAP1 NES TOM1L2 MAGI1 ING5 DHRS2 TMEM134
DUSP9 PRRC2B ZNF281 CENPO RHOT2 APEX2 NADK N4BP1 SDC3 IRF3 SLC35A4 R3HCC1 STX10 CNOT1 KLC4 DUS2 TRAPPC3 STARD7 RTL8A PLD2 TKFC UBL4A RBFOX2 RBFA MAP3K4
VPS16 TUT4 ALOX5 CDKN2C SNAPC4 ZFP41 PHLDA3 L3MBTL2 ARID1A CALB2 CAMK1D FZR1 MAP4K4 PNMA6A PARK7 PTP4A3 ARHGEF17 GPT2 RXRB ZBTB42 DHX57 GNPTAB FBRSL1 OGFOD3 FUZ
STOML1 ARHGEF7 CHD8 RBL1 MDFI COG4 TNNT2 CLSTN1 LSM7 C1orf122 ATAD5 COMMD7 SPTB NAA38 ZC3H10 ARF3 CTDSPL TBCB XPC IST1 DTX2 WWC3 WDR73 LIN28A ANP32E
IL17RA SCRN2 AP1S1 KLHDC4 CAPN10 BLOC1S6 IRF2BPL ANKRD40 TRIM65 JOSD2 CASP3 TRIO ZFPL1 NINL ANKS3 C20orf96 DPYSL3 USP34 LLPH ADCY6 D2HGDH ARFRP1 INTS14 CCNF RBM6
BUB1B SEC16A GALE PPP1R13L SNX17 TBC1D1 KHNYN CINP CDA GEMIN4 SNN UBE2J2 PPP1R10 NRDC LFNG TXNDC11 JRK TCFL5 COMMD2 ZNF316 KCNIP3 NFRKB LIME1 FOSL2 SEMA4C
CHKB GINS4 C14orf132 CDT1 NOL3 MAP3K6 PPP1R12C ZBED4 INPP5E PDGFA CASTOR1 CARHSP1 AKR7A2 SLC48A1 BCKDK PABPC1L PIH1D1 ST6GALNAC5 KDM4B HPS6 CCDC12 DAXX WDR90 ZFP90 SLC29A4
KIAA0930 TMEM214 SMC5 ZNF827 FAM229A STON1 NELFB S100PBP CHTF18 ADGRD1 POLR2D HOXC11 TSPAN31 BAZ1B POLA2 FAM171A2 SMARCC2 SLC27A4 C4orf46 TAF1C POP7 CYFIP2 DUSP28 RPS14 VAMP3
ARL4C FBXO42 USP19 MAN1B1 LRTOMT CHPF2 FBLIM1 NSD2 STK38 LSM4 TNNT1 SYNGR3 OCEL1 SNRPA PRPF40B BOK TBC1D20 BIN3 CHAC1 PSORS1C1 TAF6 GTF3C5 STK11IP TUBGCP2 ABLIM1
CRELD2 KRIT1 YPEL1 KRT10 MYEOV DGAT1 ANAPC5 DSN1 PHC2 UNC13D BCL9L MTHFSD BAHD1 ECH1 CSDC2 PCNX1 ACTR5 MUSK KCTD15 PLXNA3 FAM219A TIMM13 UBXN1 EFNA4 GSE1
CLDN4 PSMB5 TBCCD1 MPP3 GNAZ ARMC7 NACC2 AKR1B1 KRI1 RTF2 LAMTOR2 USP32 KCTD20 PDE4A SLC39A3 HP1BP3 ISCA2 AKIP1 PDF PRR14L ZFYVE27 TLCD3A PFKL CSTF1 TMEM187
CPSF2 TP53INP1 DCP1B LBX2 SMCR8 QPRT PNKP NIPSNAP1 ZNF740 PODNL1 TOP2A MRPL44 RGL2 TCEAL2 CKAP2L FBXO9 TMEM79 POLR2L NTHL1 CPSF1 IQSEC1 TIMELESS TAF11 MKS1 CNDP2
PLXNA1 WASF2 TMED9 PML METTL26 SNX21 DHTKD1 TMED4 WDR46 ABCC3 ILDR2 NYNRIN IPO13 IPO8 CST3 NEURL1B MGAT5 KIF4A NCAM1 PPFIA1 ABHD8 HTR1D ZSCAN32 DNASE1 GMEB2
GTSE1 MCAT WDR27 MAP1B XRCC3 EID2 PRUNE1 HIP1R TADA3 ERFE CABLES2 FLYWCH2 PRKDC SHC2 BAZ2A ZNF260 ALDH1B1 NME3 COL18A1 NMT2 MRPS34 BMERB1 TRIM58 FAM110A AP1M1
ASPSCR1 RAB40C AHNAK LINC02762 RARRES2 MYD88 CPNE1 ENTPD6 HS1BP3 HERC1 DVL2 MARK4 MOB3C INPP5J HECTD4 VGLL4 AKIRIN1 MN1 AMOTL1 PLEKHJ1 IL10RB ZSCAN25 AGPAT1 RNASEH1 TCEAL4
SATB2 RHBDL3 MED22 ROCK2 ALDH3B1 HS6ST1 PPP6R3 LONP2 FAT1 CTSH TSEN34 EHD2 UNKL MACF1 DGKQ OLFML2A DENND4C LHPP NUDC POLR2F TUG1 CROCC TARS2 ACYP2 ITPKA
FEN1 LRRFIP1 SIRT3 MTA3 SERPINH1 DMAC2 TSPAN10 RNF31 RPUSD3 FANCD2 DAB2IP SASH1 CMTR1 TAF4 SMOC2 ADORA2A P4HTM ARHGEF10 TRIM32 MMP14 DCAF11 CHD6 DDHD1 NHP2 TPRG1L
CPT2 ASMTL SPATA2L B4GALNT4 CSE1L TAOK1 SKA1 SHCBP1 PGM1 SLC25A29 WNT5B KCNG1 EHMT1 MRPL49 APMAP RANBP3 AP5Z1 ATXN1L COL5A1 HAX1 SLC29A2 MPPE1 ZNF791 ZC3HC1 RAB26
RPS28 PYM1 PSPH DCTN2 SDC1 SGSM2 RNF135 MUC1 AP3S2 LCAT PRRX2 MICOS13 BAIAP2L1 CRLF1 GIPC1 NUDT18 MPG LRRC75B RPP14 ANKRD2 MRNIP GLIPR2 CNOT9 THEM6 IGSF9
CADM4 LRIG1 ARHGEF25 FBXW5 USP7 TMPRSS3 SLC30A6 RNF145 KDM4A CHPF CHMP6 DEPDC5 BCAT2 ACO1 SCAMP3 MYORG PIEZO1 PDLIM7 TRIM41 ATMIN ZCCHC3 RAD54L2 SLC44A2 MUC3B FAM89B
RUVBL1 UPF1 DIDO1 DECR2 DNAJC11 TGFB1I1 PTK7 FANCF WDR91 ZNF599 OSBPL5 QSER1 TSPAN4 PARP3 SLC66A1 ZFHX4 GKN1 ZNF75A ST3GAL5 HDAC3 C21orf58 POLR3A ADGRG1 NT5C BABAM2
ENGASE EPOR CUL7 NCBP2AS2 DENND4B FCGRT CDK11A HNRNPUL2 CDR2L BLOC1S5 TGFBR3L RRM2 TBC1D24 PTPN18 MRTFB KIFC1 PIK3R3 PLEKHG4B SNPH EDC4 TRAPPC12 STK25 PXDN AFDN NLRP4
GIT1 BICRA GOLGA3 TP53BP1 CBL MEX3A WDR24 YJEFN3 ZNF667 OIP5 SIL1 PPP4R1 ZNF646 DDX41 MCM7 SHC1 CEP250 KIF26A ZNF704 DDX17
